# Dihydroxyphenylglycine

Organism: Homo sapiens
Source: Enrichr library LINCS L1000 Chem Pert Consensus Sigs
Set type: genes differentially expressed after treatment with a drug or compound
Resource: https://maayanlab.cloud/sigcom-lincs/#/Download

Up-regulated or higher (244):
CXCL9, DAPK1, EMP1, SRC, GAL, PLCB4, DNAJA3, ME3, SESN1, MTUS1, GABARAPL1, PLA2G7, IDO1, MMP9, MT1H, SCARA3, ALCAM, CDC42EP3, BSPRY, ZNF22, PDE8B, IFI30, CD14, OPTN, ARID4B,
GABRP, NFIB, SRSF1, UBE2M, PIK3CA, SASH1, TMEM126B, DLD, OLFML2A, LMNB2, HBD, OAT, TIMM9, VTCN1, SCYL2, TIMM8B, NR1H3, CCR5, FZD6, LGALS3, S100A2, MT1E, MFAP5, MANSC1, RBM3,
SOD2, C3, CRYAB, RGS5, RET, EFNA1, SFTPB, NFAT5, ENDOD1, NNMT, ATP9A, ACSL1, KRT23, ARHGAP29, KRT7, CDC50A, AQP3, NDRG2, ENPP2, STEAP3, LDOC1, BAALC, SFTPA2, TFEC, CSRP1,
HLA-DQA1, KAZN, LGALS8, ABLIM1, AKAP12, TSPAN13, FOXN3, RHOB, CYB5A, HEATR1, LAT2, BIRC5, C1RL, IMPDH2, SERPINB2, INA, CXCL11, ALDH1A1, MEIS1, MGLL, RORA, CCDC86, DNTTIP2, CHGB, GBP1,
SLC1A3, PDZD2, TGM2, MCTP2, KDM5D, KRT6A, EML3, TGFBR3, MPP1, IDH3A, IRF6, TAGLN, NDRG4, NPR3, MAFB, TUBB6, AHNAK2, HLA-DQB1, HYOU1, LGALS2, GOLPH3, DEPP1, P4HTM, LMAN1, RXRA,
CDH6, PPP4R3A, PTPN3, LPL, HMG20B, CAMK2N1, NFATC3, SLCO4A1, CYP1A2, HOXB2, CPD, PLS3, CHI3L1, MARCKSL1, MCOLN1, DOCK4, HOPX, BTBD3, AIF1, PTK7, PALMD, MBOAT7, RUNX3, GPNMB, MINDY1,
GCLM, SNX7, KRT14, LAMP5, MS4A6A, MYCL, NNT, CLU, RETREG1, KANK1, FZD7, TNFAIP2, B4GALT5, GALNT6, LRIG1, GLUL, RFTN1, PERP, BCL6, KIF20A, SLC6A6, TJP2, EXPH5, ITPRID2, PLCB1,
IRF8, MUC16, ANGPT1, LST1, CCN2, CDS1, SLC26A2, ANOS1, MPZL2, HBB, CKB, FCER1G, SLC38A2, SERPINF1, CP, CTNND1, CD300A, GZMB, TCEAL1, MT1G, LMO3, TRIP10, SLPI, S100A8, TAF1D,
VIM, PSTPIP2, TCTA, ALDH3A2, MAP7, PLAC8, CD163, KRT17, TARBP1, CYP27A1, SCGB1A1, HPGDS, PACSIN3, GUCY1A1, GPX3, TXN, PON3, GZMA, ABCA1, CCR1, CES1, SPRY1, GNA14, TYROBP, TIMM13,
SLC11A2, MKNK1, RPS5, RAD23A, MCAM, ASF1B, EIF4G1, CD8A, GCH1, CD84, GATM, GNAS, IL18, ADAMDEC1, CXCL10, MT1F, C1QA, CEP57, PPL

Down-regulated or lower (246):
ST8SIA1, FABP1, IER5, KRT20, TFF2, YPEL5, SERPINA1, BBX, PARP12, DHRS2, PDGFC, TFPI2, GREM1, PPP1CA, AFP, DPYSL4, BTG1, POU2AF1, INTS8, TMEM87A, AKR1B10, PYCARD, IL7R, ODC1, PKIA,
UPF3A, STEAP1, DUSP1, DLK1, OLFM4, THBS4, ORC6, AKIRIN1, SLC25A46, PIR, EVI2A, CLEC11A, TATDN2, SERPINA5, AOC1, GCNT3, SPINK1, CLEC2D, SULT1A1, ALDOA, SEC61G, DPY19L1, AKR1B1, KRT19, DACT1,
CASP2, XPNPEP1, TCEAL2, KIF14, IKZF1, GJA1, SRGN, AKR1C2, SGCE, CCNL1, RUNX1, UBE2G2, STC1, JUNB, NAP1L3, RPS26, THAP11, MATN2, NDN, GALNT10, STK39, RABEP2, TST, AKR1C1, SP140L,
DGKZ, F13A1, MDK, HEXB, MGMT, MAP1LC3B, COL6A2, NAV3, PLCL2, CRKL, INHBE, AZU1, TPK1, RDH11, ZNF721, PHLDA2, CCNB1, FBXO11, P4HA1, HSD17B11, HAUS2, GMPS, PRTN3, ZNF160, POPDC3,
MYH10, ERP29, APBB1IP, IGFBP2, PTHLH, MTF2, GULP1, BRD2, AMMECR1, TUBB2A, S100A7, RASSF2, NR4A2, SLC12A1, PTPRCAP, SLC26A3, TIPARP, REEP5, JMJD6, DCP2, RHOF, CHAC1, CDH1, ECI2, DCXR,
NPTX2, PSPH, LTBP3, HSD17B2, SMARCD3, ALDOC, CPA3, ARGLU1, CA2, GRK2, ATXN1, SCUBE2, IL2RG, ALOX5, ELANE, IFT27, SLC7A11, CCNH, UFD1, IKBKB, S100P, PTGS2, LTBP1, FGG, ADD3,
RNASET2, ZIC1, FOSB, GOLGA8A, PRDX2, VOPP1, APOB, ARHGEF6, HSPA1A, ZMYND8, SERPINE2, DNAJA1, ADH5, SULT1C2, CNOT4, CYBA, HSD11B2, SHC1, COCH, LEF1, SLC27A3, PFKFB3, VCAN, CYTL1, MPO,
TPBG, ARG2, INAVA, NPDC1, EIF5A, PHKG2, CDH2, ANXA10, ALDH5A1, PRKD1, HEPH, RAB5C, GYPC, KRAS, CCDC69, HBZ, P4HA2, FRZB, SKAP2, SERINC5, UGT2B28, EREG, PPP2R5E, STAR, AEBP1,
ANKRD11, CXCL8, PHLDA1, CD27, HOMER1, ABCC4, COMP, SLC75A1, CEACAM6, HMGN1, PCCA, AK4, PFKL, PIP4K2A, CSRP2, RCAN1, MED1, MAP4K4, ID3, TPSAB1, DUSP22, ZNF274, FOSL1, F2RL1, COL2A1,
UBE2E3, TFDP2, GREB1, MSX1, EGF, WASF1, PTGES3, IGF2BP3, TPSB2, VPREB3, ANXA6, PENK, ARL14, NELL2, TSPAN8, HAT1, KCNN3, PLPPR1, CD79B, ZC3H12A, LCMT1
